Organism: Homo sapiens
Source: Enrichr library Gene Perturbations from GEO
Set type: genes differentially expressed after knockdown, knockout, mutation or overexpression of the named gene
Resource: http://www.ncbi.nlm.nih.gov/geo/

Up-regulated or higher (316):
ABLIM3, ACTC1, ADGRD1, ADM5, AKR1B10, AKR1C2, ALDH8A1, ANKLE1, AP5Z1, APOL2, ARID3B, ARL9, BABAM2-AS1, BAG3, BAIAP2L1, BEX2, BIK, BLVRB, BRF2, C14ORF81, C4orf54, C9orf152, CAPN12, CCDC110, CCDC190,
CCDC81, CCL16, CCL26, CCL27, CCL3, CCR7, CD14, CD55, CDH9, CEBPB, CELP, CFAP70, CHAC1, CLDN10-AS1, CLEC3B, CLIC2, CMTM2, COL6A6, COLEC11, COMMD9, COX7A1, CPEB1, CRTAM, CRYAB, CRYBA2,
CSRNP1, CTSD, CYP26B1, CYP2S1, DCAF4L1, DDIT3, DEDD2, DNAH17, DNAI3, DNAJB1, DPYS, DUX4L7, DYNC1I1, EGF, EID3, ELL2, ELOVL7, EPDR1, ERMN, ERO1B, ERVMER61-1, F13B, F2RL1, F2RL2, FAM229A,
FAM230C, FAM241B, FBLN5, FBXL7-AS1, FBXO39, FCN3, FERMT3, FGFBP2, FOSL1, FOSL2, FOXE3, FOXO4, FRK, FRMD3, FRY-AS1, GABARAPL1, GABRR3, GARIN5A, GATA3, GBP3, GCLM, GCM1, GCNA, GEM, GFI1,
GIPC2, GJB2, GLA, GNAL, GPAT3, GPR146, GPRC5A, GPX3, GRK7, HCG26, HCG27, HCRTR2, HMOX1, HSD17B3, HSPA1A, HSPA1B, HSPB8, HSPH1, HYMAI, IGFL1, IL11, IL13RA2, IL15RA, IL20RB, IL22RA2,
IL27, IL6R, INGX, INHBE, IQCF2, ISG20, JAKMIP3, KCNE5, KCNK12, KCNV1, KIAA0319, KLHL21, LEP, LGALS8, LINC00304, LINC00305, LINC00309, LINC00323, LINC00543, LINC00561, LINC00564, LINC00588, LINC01310, LINC01490, LINC01555,
LINC01587, LINC01619, LOC100129129, LOC100129436, LOC100132207, LOC100287349, LOC100287807, LOC100290036, LOC100505656, LOC100506941, LOC100507165, LOC100507226, LOC100507455, LOC100507511, LOC100510093, LOC100510557, LOC100996345, LOC101927354, LOC101927829, LOC101928797, LOC253573, LOC283868, LOC285147, LOC285181, LOC286126,
LOC286191, LOC400958, LOC403323, LOC441454, LOC643659, LOC645485, LOC646470, LOXL1-AS1, LPA, LRRC69, LSMEM1, LURAP1L, LVRN, LY96, MAB21L3, MAFF, MAFG, MAGEA6, MAL2, MAP1LC3B, MAP7D2, MEG9, MGAT4EP, MICALL2, MIR22HG,
MMP1, MMP10, MRO, MSTN, MXD1, MYH3, MYL11, NABP1, NAP1L2, NBEAP1, NDRG1, NEAT1, NEK10, NLRP4, NMRAL2P, NOD2, NPPC, NPY1R, NQO2, NT5DC1, NUDT9P1, OSGIN1, PAGE1, PALM3, PCK1,
PDZK1, PICK1, PLEKHF1, PLEKHS1, PNLDC1, POPDC3, PPM1J, PPP1R15A, PROCR, PTHLH, PTPRN, RAI2, REM2, RENBP, RFPL1S, RGS11, RNASEL, RNF6, RSPH10B, RUNDC3B, SACK1G, SCARNA2, SCGB1A1, SELENOM, SEMG1,
SEPTIN4, SERPINB2, SERPINC1, SERPINH1, SESN2, SHC1, SHISA6, SLC25A31, SLC2A12, SLC30A10, SLC3A2, SLC7A11, SLC7A5, SLC7A7, SNHG20, SPANXA1, SPANXB1, SPDYA, SPRR2G, SRXN1, SSX1, SSX3, STAC3, STK31, STX3,
STYK1, SYT14, SYT2, TAC1, TACR3, TDRD12, TDRD6, TECRL, TEX12, TLR2, TMED7-TICAM2, TMEM130, TNFSF13B, TNIP3, TNNC2, TRAT1, TRIB3, TSLP, TSSK3, TSTD1, TTC21B, TTTY2, TUBA4A, TUBB4A, UBE2O,
UGT2B17, ULBP2, UPK1A, UPP1, VEGFD, VN1R2, XKRX, ZC3H11D, ZC3H12A, ZC3H12D, ZFAND2A, ZFP36, ZNF222, ZNF404, ZNF823, ZRSR2P1

Down-regulated or lower (284):
ABCD2, ADAM3B, ADGRB1, ADH1C, AGAP2, APOLD1, ARHGEF26, ARHGEF39, ASF1B, ATG10, ATP1A3, ATP4A, AURKB, B3GALT2, BAALC, BIRC5, BRIP1, BTF3P11, BUB1B, C16orf54, C21orf58, C2orf80, C3orf70, C5, CABP2,
CACNG4, CCDC116, CCDC80, CCNA2, CCNF, CD302, CDC14C, CDC20, CDC7, CDCA3, CDK1, CENPA, CENPE, CENPH, CENPK, CENPM, CEP55, CES1, CFAP276, CHL1, CHL1-AS2, CHRDL1, CIP2A, CLEC1A, CLMP,
CNIH2, CNPY1, CORO7, CPB2, CRB1, CRHBP, CRYGA, CSN3, CSPG4, CSPG5, CSTF3-DT, CTRB2, CYP4F22, CYTL1, DCX, DDX43, DEPDC1, DEPDC1B, DHFR, DLGAP5, DPY19L2P2, DUT, E2F8, EHHADH, ELOCP28,
ENHO, ENKUR, ENPP6, ERCC6L, FAM111B, FAM181A, FAM47A, FBLN7, FBN3, FBXO43, FLJ16779, FLJ36848, FOXM1, FTCDNL1, FTHL17, GAS2, GAS8-AS1, GPM6A, GSX1, HJURP, HLA-DRB3, HMMR, HTRA4, IDO2, IGF2-AS,
IGLV@, IGSF11-AS1, IGSF5, IL17A, IQGAP3, ISM1-AS1, KANK3, KCNIP1, KCNJ16, KHDRBS2, KIAA0509, KIF11, KIF15, KIF18B, KIF20A, KIF2C, KIF4A, KIFC1, KLHDC8A, KLRC1, KRTAP3-3, KRTAP5-2, LGI2, LINC00327, LINC00343,
LINC00445, LINC00482, LINC00487, LINC00929, LINC01087, LINC01102, LINC01114, LINC01142, LINC01545, LMNB1, LOC100128922, LOC100131316, LOC100286922, LOC100287808, LOC100289641, LOC100505801, LOC100505811, LOC100506082, LOC100506114, LOC100506125, LOC100506286, LOC100506405, LOC100506728, LOC100507494, LOC100507534,
LOC100508544, LOC101927272, LOC101927274, LOC101927292, LOC101928333, LOC101928386, LOC101928516, LOC101928622, LOC284570, LOC338667, LOC439933, LOC646522, LOC730631, LRRC17, LRRCC1, MAD1L1, MARCHF4, MCF2L2, MCM10, MELK, MFAP4, MKI67, MLC1, MND1, MROCKI,
MSLN, MTTP, MXD3, NAA80, NAALADL2, NCAM2, NCAN, NCAPG, NCAPH, NCKAP5, NDC80, NEIL3, NEUROG1, NFIA-AS1, NKAIN3, NLGN3, NLRC3, NLRP2, NLRP9, NRG3, NRXN3, NUF2, NXPH1, OIP5, PBK,
PCDHGA10, PDZD2, PIMREG, PKIB, PLA2G3, PLGRKT, PLK1, PRC1, PRO1596, PXMP2, PYCR3, QTGAL, RAD51AP1, RAD54L, RAMP2, RARRES1, RGPD4-DT, RMI2, RNASE1, RNASEH2A, RPH3A, RRM2, RTKN2, SAPCD1, SCG3,
SEMA5A, SFRP5, SGPP2, SHCBP1, SKA1, SLC18A1, SLC26A4, SLC5A4, SLITRK1, SLITRK5, SMAD1-AS2, SMC2, SMR3A, SNTG1, SOWAHA, SPATA6, SPC24, SPC25, SPRY4-IT1, SPSB4, ST7-AS1, STOX1, SULT2A1, TAFA5, TCF19,
TEDC2, TIMD4, TK1, TLCD1, TMCO6, TMEM178A, TMEM71, TMEM8B, TMPO-AS1, TNS2, TOP2A, TPX2, TRAV12-2, TRIL, TRIP13, TSPAN7, TTK, TUSC8, TYMS, UBE2C, UBE2T, UNC13A, VRK1, WDR86, WFDC1,
XKR4, XRCC3, XYLT1, ZACN, ZDHHC8BP, ZNF417, ZNF423, ZNF488, ZWINT

Set: MELK druginhibition human GSE50227 sample 1956
Study: GSE50227
